Gene set: SRY
Species: Homo sapiens
Database: Harmonizome dataset CM4AI KOLF21J CRISPRi Gene Perturbation Atlas
Description: sex determining region Y. This intronless gene encodes a transcription factor that is a member of the high mobility group (HMG)-box family of DNA-binding proteins. This protein is the testis-determining factor (TDF), which initiates male sex determination. Mutations in this gene give rise to XY females with gonadal dysgenesis (Swyer syndrome); translocation of part of the Y chromosome containing this gene to the X chromosome causes XX male syndrome. [provided by RefSeq, Jul 2008] (NCBI Entrez Gene Database, 6736)
Set type: gene perturbation
Association: gene-gene perturbation associations by differential expression of gene A following perturbation of gene B
Measurement: gene expression by RNA-seq

Increased expression (252):
PCDHA1 STYXL2 MYH2 TMEM179 FGF18 TAPBPL FOSL2 NRG2 SPOCD1 DCLK2 CD70 CDK20 OOSP1 NELL1 RFPL3 KCNF1 EOLA1 C10orf67 SPMIP3 CCDC38 CLEC18B UBE2L5 CYP2F1 RGR LOC114841035
KCTD16 NPM2 CD274 CFHR5 XPNPEP2 CFAP74 TNFRSF14 OR2A1 LOC390937 LGSN POMC RAET1E CETN1 RAB44 PRB2 CFHR3 INHBA DIRAS2 HPCAL4 HAS1 ADAMTSL5 ITIH4 PTGER2 C1orf146 TDRD6
CRYGA LGALS2 HLA-DPA1 CSNK2A3 TRPV3 NRROS PCDHB8 GNLY CYP4A11 APLN CDKN2B KCNJ9 PTH2 RPE65 ASPA GPR22 ADAD2 TNFSF4 CATSPERT IRAG2 SPATS1 HAO2 C3AR1 OPRM1 LRTM3
OR2T8 PDC ACSL5 FCMR STING1 TENT5C CIMIP4 DEFB109B CIMAP1B C17orf113 H4C12 SMIM35 H1-8 RNF227 GPRASP3 CCN5 TBX10 ATP4B OVOL1 CLDN22 EXOC3L2 PRR4 NPFF KCNT1 FAP
RUNX3 MC1R SCIMP C7orf57 C9 HTR3C LEKR1 SDR16C5 CNTN6 IL16 MOV10L1 PXDC1 ARMC12 TARM1 IL1R2 AWAT1 PATE2 CT55 KCNA6 AQP4 DPRX CLRN1 S100Z DCLK3 OR10R2
LCN1 C2orf66 NOG CLIC5 GH2 FADS6 AMER2 MAGEB17 FCN3 RORC GP1BB GP1BA TBC1D10C KCNK9 CLEC4D HUS1B URAD SLC38A3 MYH7B CITED1 ETV3L SLC17A6 ZNF831 BTG4 GOLGA8R
GSDMC PHACTR3 DAW1 NTN5 CRHR1 ALOXE3 CHI3L1 KLK14 FNDC9 FBXO47 KLK5 SPEF1 ITGB7 SPHKAP SLC36A3 CYP2C19 NFE2 CACNA2D4 GRAPL ZNF804B SPDEF ADAP1 GABRG1 TGM1 PADI3
R3HDML RASGRF1 ALDH1A1 RP1 FAM9B MS4A4E EPSTI1 HRG TRPM1 CYSRT1 ABCA4 SLC22A6 GPAT2 TRPM8 NMUR2 MLC1 CFAP53 TP53INP2 LOC124903233 APOL2 ZEB2 SH3BP5 IFI27L2 NLRP7 PAQR6
GPHA2 TECTA ASMT SYNPO2L BTBD18 RNASE1 NATD1 XRCC1 DEGS1 RECK AGAP6 EPB41L4A IPPK PLRG1 AJUBA H3C4 LSM12 MCM3AP SPATA32 DCDC2B CD52 PRMT8 RAPGEF6 C2orf80 INSR
PDE12 TAF1B LLPH LRRC8B CCDC74A SCAF11 RMC1 EXT2 MYO3A RUSF1 ZNF548 USF3 NARS2 DNMT3A PRMT3 FBXO22 CKS2 ART5 HPF1 LMAN2L ARHGEF2 SPRY2 DDX20 PSENEN MMP15
DNAI4 KRR1

Decreased expression (118):
- TNFRSF13C (TNF receptor superfamily member 13C)
- GPR87 (G protein-coupled receptor 87)
- TGFB3 (transforming growth factor beta 3)
- CRYGS (crystallin gamma S)
- NACAD (NAC alpha domain containing)
- ZNF582 (zinc finger protein 582)
- ZBTB16 (zinc finger and BTB domain containing 16)
- PCDHGB6 (protocadherin gamma subfamily B, 6)
- BLNK (B cell linker)
- CXCR4 (C-X-C motif chemokine receptor 4)
- ADPRH (ADP-ribosylarginine hydrolase)
- HRH1 (histamine receptor H1)
- DNAH2 (dynein axonemal heavy chain 2)
- CAMK1G (calcium/calmodulin dependent protein kinase IG)
- SPACDR (sperm acrosome developmental regulator)
- CD79B (CD79b molecule)
- SFN (stratifin)
- ARHGDIB (Rho GDP dissociation inhibitor beta)
- PCDHB12 (protocadherin beta 12)
- MSANTD1 (Myb/SANT DNA binding domain containing 1)
- KCTD4 (potassium channel tetramerization domain containing 4)
- REM2 (RRAD and GEM like GTPase 2)
- SFRP4 (secreted frizzled related protein 4)
- TBC1D3L (TBC1 domain family member 3L)
- SNPH (syntaphilin)
- SLC7A14 (solute carrier family 7 member 14)
- LDLRAD2 (low density lipoprotein receptor class A domain containing 2)
- KLHL10 (kelch like family member 10)
- PLD6 (phospholipase D family member 6)
- RAD9B (RAD9 checkpoint clamp component B)
- CFAP77 (cilia and flagella associated protein 77)
- ANGPTL7 (angiopoietin like 7)
- PCDHA13 (protocadherin alpha 13)
- CSAG3 (CSAG family member 3)
- TMPRSS6 (transmembrane serine protease 6)
- LMNTD1 (lamin tail domain containing 1)
- HES4 (hes family bHLH transcription factor 4)
- ROCK2 (Rho associated coiled-coil containing protein kinase 2)
- XG (Xg glycoprotein (Xg blood group))
- CCDC22 (CCC complex scaffolding subunit CCDC22)
- TMED3 (transmembrane p24 trafficking protein 3)
- FAAP100 (FA core complex associated protein 100)
- SH3BGR (SH3 domain binding glutamate rich protein)
- SIRAL1 (SIR2 antiphage like 1)
- IDNK (IDNK gluconokinase)
- DPEP1 (dipeptidase 1)
- ECEL1 (endothelin converting enzyme like 1)
- MASP1 (MBL associated serine protease 1)
- FITM2 (fat storage inducing transmembrane protein 2)
- GPR82 (G protein-coupled receptor 82)
- BRAP (BRCA1 associated protein)
- LRRC8A (leucine rich repeat containing 8 VRAC subunit A)
- BID (BH3 interacting domain death agonist)
- KIAA0040 (KIAA0040)
- OAT (ornithine aminotransferase)
- RABL2B (RAB, member of RAS oncogene family like 2B)
- NUBPL (NUBP iron-sulfur cluster assembly factor, mitochondrial)
- KBTBD8 (kelch repeat and BTB domain containing 8)
- ERRFI1 (ERBB receptor feedback inhibitor 1)
- CDCA5 (cell division cycle associated 5)
- NUDT9 (nudix hydrolase 9)
- SVBP (small vasohibin binding protein)
- HSPA1A (heat shock protein family A (Hsp70) member 1A)
- HRH3 (histamine receptor H3)
- BBS2 (Bardet-Biedl syndrome 2)
- HASPIN (histone H3 associated protein kinase)
- NTPCR (nucleoside-triphosphatase, cancer-related)
- ITGA9 (integrin subunit alpha 9)
- ABR (ABR activator of RhoGEF and GTPase)
- L3MBTL2 (L3MBTL histone methyl-lysine binding protein 2)
- DCTN1 (dynactin subunit 1)
- PSMA5 (proteasome 20S subunit alpha 5)
- DGAT2 (diacylglycerol O-acyltransferase 2)
- ARID5A (AT-rich interaction domain 5A)
- USF1 (upstream transcription factor 1)
- ZC3H11A (zinc finger CCCH-type containing 11A)
- TCF19 (transcription factor 19)
- SCARF1 (scavenger receptor class F member 1)
- SYNPO (synaptopodin)
- RNFT1 (ring finger protein, transmembrane 1)
- CXXC1 (CXXC finger protein 1)
- KLHL26 (kelch like family member 26)
- COG2 (component of oligomeric golgi complex 2)
- PELI1 (pellino E3 ubiquitin protein ligase 1)
- TMEM160 (transmembrane protein 160)
- NUTM1 (NUT midline carcinoma family member 1)
- WBP2NL (WBP2 N-terminal like)
- SKAP1 (src kinase associated phosphoprotein 1)
- MTMR8 (myotubularin related protein 8)
- SMARCE1 (SWI/SNF related BAF chromatin remodeling complex subunit E1)
- CFL1 (cofilin 1)
- MAMDC2 (MAM domain containing 2)
- MFSD12 (major facilitator superfamily domain containing 12)
- CDCA7 (cell division cycle associated 7)
- NAPB (NSF attachment protein beta)
- CEP104 (centrosomal protein 104)
- EIF1 (eukaryotic translation initiation factor 1)
- NSD1 (nuclear receptor binding SET domain protein 1)
- EAPP (E2F associated phosphoprotein)
- PCDH18 (protocadherin 18)
- BAG5 (BAG cochaperone 5)
- POGLUT2 (protein O-glucosyltransferase 2)
- TUBGCP6 (tubulin gamma complex component 6)
- ITFG2 (integrin alpha FG-GAP repeat containing 2)
- PTCH2 (patched 2)
- SORBS2 (sorbin and SH3 domain containing 2)
- CATSPERE (catsper channel auxiliary subunit epsilon)
- UBE2Z (ubiquitin conjugating enzyme E2 Z)
- SYT7 (synaptotagmin 7)
- PRUNE2 (prune homolog 2 with BCH domain)
- HEXB (hexosaminidase subunit beta)
- CHSY1 (chondroitin sulfate synthase 1)
- AK3 (adenylate kinase 3)
- TAS2R4 (taste 2 receptor member 4)
- GNPTG (N-acetylglucosamine-1-phosphate transferase subunit gamma)
- TCF20 (transcription factor 20)
- TCF3 (transcription factor 3)
- MARVELD3 (MARVEL domain containing 3)
